CPC006 A375 6H-bi 2536-10.0
Homo sapiens, Enrichr library LINCS L1000 Chem Pert

Set type: genes differentially expressed after treatment with a drug or compound
Resource: https://clue.io/

Up-regulated or higher (84):
C2CD2L, CA12, VWA7, ALOX5AP, APOE, GCFC2, BAIAP2, DECR2, CAPN10, DDB2, ANKRD36BP2, TLCD3A, EI24, CLEC16A, GTF2H3, PSMG1, TAF1A, ARHGAP28, GRN, KCNMA1, AURKA, COPZ2, ARFGAP1, C11orf71, FOXC2,
COIL, RAD50, AQP1, NRSN2, CIZ1, SKP1, CALD1, PAGR1, AASS, CFH, AURKB, PRCP, NAXD, GOLGB1, UBQLN2, PIGF, USP22, UBE2C, ING1, CCND2, XK, INF2, EPOR, ATXN2L, IL12A,
LAP3, APBA1, CLTA, ERG, RNMT, ARIH1, CAPN9, FAH, CCT6A, NOTCH1, COPS8, BNIP3, CCKBR, GM2A, EPS8L1, CDKL3, DCLK1, C5, EGFR, CRISP1, CPNE3, API5, PLPBP, MPIG6B, LHFPL6,
CCDC59, P4HA2, ODR4, TGFB2, COL6A3, ALAS1, CHMP4A, APBB2, DAP

Down-regulated or lower (43):
- AGK (acylglycerol kinase)
- AKR1C1 (aldo-keto reductase family 1 member C1)
- ALDH6A1 (aldehyde dehydrogenase 6 family member A1)
- AMIGO2 (adhesion molecule with Ig like domain 2)
- AP1M2 (adaptor related protein complex 1 subunit mu 2)
- ARHGAP32 (Rho GTPase activating protein 32)
- ASF1A (anti-silencing function 1A histone chaperone)
- ATG9A (autophagy related 9A)
- ATP2C1 (ATPase secretory pathway Ca2+ transporting 1)
- BCKDK (branched chain keto acid dehydrogenase kinase)
- BCL10 (BCL10 immune signaling adaptor)
- BRAP (BRCA1 associated protein)
- CALU (calumenin)
- CASP3 (caspase 3)
- CCNL2 (cyclin L2)
- CD207 (CD207 molecule)
- CDKN1C (cyclin dependent kinase inhibitor 1C)
- CLEC7A (C-type lectin domain containing 7A)
- COL10A1 (collagen type X alpha 1 chain)
- COPB2 (coat protein complex I subunit beta 2)
- CREB3L1 (cAMP responsive element binding protein 3 like 1)
- DNAH17 (dynein axonemal heavy chain 17)
- EBP (EBP cholestenol delta-isomerase)
- EFHD1 (EF-hand domain family member D1)
- EIF4A1 (eukaryotic translation initiation factor 4A1)
- EIF5A (eukaryotic translation initiation factor 5A)
- FAM120A (family with sequence similarity 120 member A)
- GAPDH (glyceraldehyde-3-phosphate dehydrogenase)
- GUF1 (GTP binding elongation factor GUF1)
- HFE (homeostatic iron regulator)
- HLA-DMA (major histocompatibility complex, class II, DM alpha)
- JMJD6 (jumonji domain containing 6, arginine demethylase and lysine hydroxylase)
- LPGAT1 (lysophosphatidylglycerol acyltransferase 1)
- MTCL1 (microtubule crosslinking factor 1)
- MYO1F (myosin IF)
- NPRL2 (NPR2 like, GATOR1 complex subunit)
- NR2E1 (nuclear receptor subfamily 2 group E member 1)
- NUS1P3 (NUS1 pseudogene 3)
- PCM1 (pericentriolar material 1)
- POP4 (POP4 ribonuclease P/MRP subunit)
- PTPN1 (protein tyrosine phosphatase non-receptor type 1)
- RAB21 (RAB21, member RAS oncogene family)
- RFX5 (regulatory factor X5)
